Organism: Homo sapiens
Source: Enrichr library Sciplex Drug Perturbation Signatures 2025
Set type: genes differentially expressed after treatment with a drug or compound
Resource: https://jaspar.elixir.no/

Up-regulated or higher (499):
ABHD17C, ABTB2, ACTG1, ACTN4, ADCY1, ADRM1, AGR3, AKAP13, ALG13, ANKRD27, ANP32B, APOD, APPBP2, ARFGEF1, ARFGEF3, ARHGAP24, ARID1A, ARID1B, ARID4A, ARID4B, ARIH1, ARL15, ARMC10, ARSG, ASXL2,
ATAD2B, ATG7, ATOSA, ATP5F1D, ATP9A, ATRX, ATXN1, AVL9, BAIAP2, BAZ1A, BBX, BCAS3, BCAS4, BCL2L13, BCR, BICD1, BMP7, BRWD1, CACNG4, CALR, CAMK2G, CAPZA1, CARD19, CC2D1A, CCSER1,
CD81, CDC42BPB, CDK7, CDKAL1, CENPB, CHD6, CHEK2, CHMP1A, CHMP4B, CHURC1, CLASP2, CLCN7, CLEC16A, CLIC4, CLIP1, CLTC, CNOT10, CNOT4, CNOT6, CNPY2, COBL, COL4A5, COX7A2, COXFA4, CREBBP,
CSNK1A1, CSNK1G1, CST3, CTBP2, CTNNA1, CTNNB1, CTNND2, CTSB, CTSD, CUEDC1, CUX1, DAAM1, DAPK3, DCLRE1C, DDI2, DDOST, DDX41, DIAPH1, DIAPH2, DIP2C, DIS3L, DLG5, DNAJB6, DNASE1, DNM2,
DNMT1, DSTN, DSTYK, DTNA, ECE1, ECHS1, EEF1A2, EEIG1, EFNA5, EIF1, EIF4E2, EIF4G1, ELF4, ELK4, ENO1, ENPEP, EPHA6, ERBB4, ERI3, ESPL1, ESR1, ESYT2, ETFA, EXD3, EXOC1,
EXOC2, EXOC4, EXOC6, EXT1, FANCM, FAR1, FAU, FDPS, FERMT2, FGF13, FOXO3, FOXP1, FREM2, FUS, FUT8, FXYD3, GAN, GAPDH, GATAD2A, GFPT1, GIPC1, GIT2, GLCCI1, GLRA3, GNA12,
GNA14, GNB1, GNGT1, GOLGA4, GOPC, GPATCH2, GPD2, GPHRA, GPR137C, GPRC5A, GRN, GSK3B, GTF2IRD1, H3-3B, HACD1, HACD2, HDGFL3, HECTD1, HELZ, HERC4, HID1, HIF1A, HMCN1, HNRNPA0, HOOK2,
HP1BP3, HS3ST3A1, HSD17B10, IFI6, IFT22, INO80D, INPP4B, IP6K2, IPO11, IRS1, ITGAV, ITGB4, ITPKC, JAK1, JUP, KANK2, KANSL1, KAT6A, KBTBD2, KDM5A, KHDC1, KHDRBS1, KIAA1671, KIF13A, KMT2A,
KPNA4, KRT19, LARGE1, LGALS3, LLGL2, LMNA, LMNB1, LRCH3, LRP1B, LRRC1, LRRC59, LRRFIP1, LSM14A, LTAP1, LURAP1L, LY6E, LZIC, MACROD2, MAD1L1, MAN1A1, MAN2C1, MAP3K14, MARCHF7, MARCKS, MARF1,
MARK2, MBD4, MBD5, MCC, MCCC1, MDGA2, METTL16, METTL6, MGLL, MGP, MIDEAS, MLPH, MORC2, MPHOSPH9, MRPL13, MRPL52, MRPS21, MRPS27, MRPS34, MRS2, MTFR1, MTREX, MYH9, MYL6, MYO1D,
MYO9B, MYOF, NBEAL1, NBPF19, NCAM2, NCOA2, NCOA3, NDUFA2, NDUFB2, NECTIN2, NEDD8, NEO1, NINL, NLK, NOL8, NPLOC4, NPNT, NRCAM, NRDC, NRDE2, NRG3, NSD2, NSUN4, NUMA1, NUP107,
NUP155, NUP210, NUP37, OCLN, OFD1, OGDH, OLA1, OPA3, OSBPL2, OSGIN2, OXR1, P4HB, PACS1, PARD6B, PAWR, PCLAF, PCSK7, PCYOX1, PDE8A, PDIA6, PDLIM5, PFDN4, PGCKA1, PHC3, PHLPP2,
PHTF2, PICALM, PIEZO1, PIGO, PIKFYVE, PIP5K1A, PITRM1, PKM, PLEC, PLIN3, PLXNB2, PLXND1, PMM2, PNKD, PNKP, POLR1D, POLR2A, PPARG, PPIA, PPM1D, PPM1L, PPP1R12B, PPP1R13B, PPP1R13L, PPP1R15B,
PPP6R2, PRAG1, PRC1, PREX1, PRKCE, PRKCSH, PRR14L, PRRC2A, PRRC2C, PSMA7, PSMC3, PSMD4, PSMD8, PTGES3, PTPRJ, PTTG1IP, PXDN, QKI, RAB11FIP3, RAB1A, RALGAPA2, RAMP3, RBFOX2, RBM10, RBM3,
RCC2, RFX3, RGS12, RGS6, RHEB, RHOD, RNASE12, RNF115, RNF38, ROCK1, RPL10A, RPL11, RPL12, RPL15, RPL18A, RPL19, RPL27A, RPL28, RPL29, RPL30, RPL32, RPL34, RPL37A, RPL7L1, RPL8,
RPLP0, RPLP1, RPS11, RPS14, RPS15, RPS17, RPS5, RSL1D1, RSRP1, RTN4, RUNX1, SACK1B, SAP30BP, SCRN1, SCUBE2, SEC13, SEC23A, SEC23IP, SEMA3F, SEMA4B, SEPTIN9, SIK2, SLC1A5, SLC22A15, SLC25A24,
SLC25A5, SLC2A13, SLC39A11, SMAD3, SMARCC2, SMIM14, SMURF2, SNX2, SNX29, SNX6, SOD2, SPG11, SPIDR, SPTSSA, SREBF2, SS18L1, SSBP3, SSH2, SSR4, STAT3, STIL, STK24, STRBP, STXBP5, SUCO,
SUPT20H, SYT12, SYTL2, TAF15, TASOR2, TBC1D23, TBX2, TET3, THRB, TIAL1, TIAM1, TIMP1, TJP1, TMEM117, TMEM141, TMEM168, TMOD3, TMSB10, TNFRSF12A, TNRC18, TNRC6B, TOB1, TOGARAM1, TOM1L1, TPM4,
TRAPPC9, TRIM37, TRPS1, TSC22D2, TSLIG1, TUBB, TXN2, TXNRD1, UBA1, UBA52, UBAP1, UBE2D2, UBE2V2, UBL4A, UBR5, UBTF, UBXN7, UFL1, UGCG, UGDH, UIMC1, USP32, USP48, UTRN, VAC14,
VMP1, VPS13D, VPS45, VPS51, WAC, WDR20, WWP1, XPO1, YIPF3, YTHDF1, YWHAZ, YY1, ZBTB4, ZC3HAV1, ZMYM4, ZNF280D, ZNF609, ZNF654, ZNF75A, ZNF804B, ZNFX1, ZNRF1, ZSWIM5, ZSWIM6

Down-regulated or lower (499):
ABCA12, ABCC5, ABCF2, ACTN1, ADARB1, ADIPOR2, ADNP, AGAP1, AGPAT2, AHCYL2, AHNAK, AK7, AK8, AKAP1, AKT1, ALCAM, ANAPC16, ANK3, ANKRD11, ANKRD36C, ANKS1B, AOPEP, AP2M1, ARB2A, AREG,
ARHGAP10, ARID5B, ARMC9, ARMH3, ARPC3, ASAP1, ASCC2, ASCC3, ASH1L, ATAD2, ATE1, ATL2, ATL3, ATP2B1, ATP8A2, AURKA, BANP, BAZ2B, BCL2, BIRC6, BMPR2, BPTF, BRD10, BSG, C1QTNF6,
CABLES1, CACNA1C, CADM1, CALCR, CAMKMT, CAPN8, CCNI, CDR2, CDV3, CELSR1, CELSR2, CENPF, CENPP, CEP15, CERCAM, CHD3, CLASP1, CLDN3, CLIC1, CLSTN2, CNKSR3, COA1, COG5, COG8, COX6C,
CPE, CPLANE1, CPSF3, CTCF, CUL1, CYFIP1, CYRIB, DARS1, DDX17, DDX46, DDX5, DDX6, DEK, DENND4C, DGKH, DHDDS, DHTKD1, DHX29, DHX9, DICER1, DIDO1, DLGAP4, DMAC2L, DMWD, DMXL1,
DNAJB14, DNAJC22, DNAJC3, DNASE1L1, DOCK1, DSCAM, DSPP, DTNB, DYM, DYNC1H1, ECPAS, EEA1, EEF1A1, EEF1D, EEF2, EEIG2, EFL1, EHMT1, EIF3H, ELAPOR1, ELP2, EPB41L5, EPCAM, EPG5, ERC1,
ERC2, ESRP1, EVL, EXOC6B, EZH2, FAF1, FAM120A, FANCC, FARSB, FBP1, FBXO28, FBXO9, FBXW11, FLNA, FLNB, FLOT2, FNBP4, FNDC3A, FOXN3, FRYL, FTL, FTO, FUBP3, FYCO1, GALNT6,
GATAD1, GFRA1, GLTP, GLYR1, GMDS, GNAQ, GNAS, GNL1, GOLGB1, GOLPH3, GPBP1, GREB1, GRINA, GSTK1, H2AJ, H2BC5, HCFC1, HDLBP, HEATR6, HECW2, HELLS, HELZ2, HERC2, HMGB1, HMOX2,
HNRNPH3, HNRNPR, HNRNPU, HNRNPUL1, HOMER2, HS2ST1, HSP90AA1, HSPA5, HSPB1, HSPD1, IDE, IFITM3, IGBP1, IGF1R, IGFBP4, ILRUN, IMMP2L, INTS6, IPO8, IQANK1, IST1, ITPRID2, IVD, KANSL1L, KANTR,
KATNIP, KDELR2, KDM2A, KDM3B, KMT2C, KPNA3, KPNA6, KRT18, KRT8, KTN1, KYNU, LAPTM4B, LARS1, LEPROT, LMTK2, LRBA, LRIG1, LUC7L, MACF1, MALRD1, MAML3, MAN1A2, MAP3K20, MAP3K5, MAP4K4,
MAPK8, MARCHF1, MAST4, MAVS, MBNL3, MBTPS1, MED12, MEIS2, MGAT4A, MGME1, MIB1, MLEC, MRPL20, MRTFA, MSI2, MTDH, MTMR1, MUC1, MYCBP2, MYO16, N4BP2L2, NCOA5, NECAB1, NELFCD, NEMF,
NF1, NFAT5, NFIB, NIN, NIPSNAP1, NOS1AP, NPDC1, NPEPPS, NR2C2, NR3C1, NR6A1, NRIP1, NSA2, NT5C3A, NUCB2, NUCKS1, NUDCD1, NUDT3, OSBPL8, P4HA1, PAFAH1B1, PAIP2, PANK2, PAPOLA, PARD3,
PARP6, PBX1, PCMTD2, PDCD10, PDCD4, PDS5B, PDXK, PEBP1, PERP, PI4KB, PIGM, PIK3CB, PIP4K2A, PITPNC1, PKN2, PKP4, PLCB1, PLXDC2, PLXNA4, PMEPA1, PODXL, POLDIP3, POLH, POTEF, PPIG,
PPP1CA, PPP2R5C, PPP2R5E, PRELID1, PRICKLE2, PRKAR1B, PRKAR2A, PRKDC, PRLR, PRPF40B, PRR11, PRSS23, PRXL2A, PSD3, PSIP1, PSMA4, PSMD6, PTBP3, PTEN, PTP4A2, PTPRA, QPRT, R3HDM2, RAB31, RAB3GAP1,
RAB7A, RAD21, RAD51B, RASA2, RBM15, RBM26, RBM39, RC3H1, RCAN2, REV1, RHOBTB3, RHPN2, RMND5A, RNASE1, RNASET2, RNF168, RNGTT, ROCK2, RPL4, RPL7A, RPLP2, RPRD2, RPS19, RPS25, RPS4X,
RPS6, RPS6KA3, RSF1, RSRC1, RTN3, RTN4RL1, RUFY2, RXRA, SAMD12, SAP130, SBNO1, SCAI, SCAPER, SCD, SCD5, SCYL1, SEC16A, SEMA3C, SEPHS2, SERF2, SERINC3, SERP1, SERPINA3, SETD5, SFXN2,
SGCG, SGMS1, SH3BGRL, SHANK2, SHTN1, SLC19A1, SLC35E1, SLC38A1, SLC39A6, SLC4A7, SLC7A1, SLC7A2, SLC7A5, SLTM, SMAP1, SMARCA5, SMURF1, SMYD3, SNRNP40, SOS1, SOX4, SPATA7, SPATS2, SPG7, SPTAN1,
SPTLC2, SQSTM1, SREBF1, SRGAP1, STAG2, STC2, STRN3, SYCP2, SYNE2, SYNGR2, SYT1, TACC1, TAF7, TBC1D32, TBC1D9, TBL1X, TBL1XR1, TCERG1, TCF12, TCF7L2, TDRD3, TENM3, TFDP2, TFF1, TGOLN2,
THADA, THOC7, THRAP3, THSD4, TMED8, TMEM131, TMEM131L, TMEM161B, TMEM178B, TMEM184A, TMEM64, TOP2A, TOPBP1, TP53RK, TRA2A, TRIM33, TRIO, TRIP11, TRPM7, TRRAP, TTC17, TTC6, TUBGCP2, TUG1, UBA2,
UBC, UBE2G1, UBQLN1, UBR1, UBR2, UBR3, UEVLD, UPF2, UQCRC1, URI1, USF3, USP22, USP7, UVRAG, VANGL1, VAV3, VCF1, VPS13B, VPS13C, VPS35, VRK1, VSIG10, VTI1A, VWA8, WAPL,
WASL, WDFY2, WDR82, WIPF1, WIPF2, WWOX, XBP1, XPOT, YAP1, YEATS2, ZBTB44, ZDHHC12, ZDHHC20, ZFAND6, ZFHX3, ZFP36L2, ZHX2, ZHX3, ZKSCAN1, ZNF277, ZNF566, ZNF638, ZNF652, ZNF83

Gene list: MCF7 ELLAGIC ACID 10NM 24H
